CPC014 SKB 24H-hy-50878-10.0
Homo sapiens, Enrichr library LINCS L1000 Chem Pert

Set type: genes differentially expressed after treatment with a drug or compound
Resource: https://clue.io/

Up-regulated or higher (69):
- ADAMTS7 (ADAM metallopeptidase with thrombospondin type 1 motif 7)
- ADGRE5 (adhesion G protein-coupled receptor E5)
- ADRB3 (adrenoceptor beta 3)
- ALOX5AP (arachidonate 5-lipoxygenase activating protein)
- APLNR (apelin receptor)
- ARHGEF2 (Rho/Rac guanine nucleotide exchange factor 2)
- ATP6V0E1 (ATPase H+ transporting V0 subunit e1)
- C2orf72 (chromosome 2 open reading frame 72)
- CACTIN (cactin, spliceosome C complex subunit)
- CACYBP (calcyclin binding protein)
- CAV2 (caveolin 2)
- CCDC91 (coiled-coil domain containing 91)
- CCHCR1 (coiled-coil alpha-helical rod protein 1)
- CCL5 (C-C motif chemokine ligand 5)
- CDH2 (cadherin 2)
- CDK2 (cyclin dependent kinase 2)
- CEP83 (centrosomal protein 83)
- CFI (complement factor I)
- CNOT6 (CCR4-NOT transcription complex subunit 6)
- CRHR1 (corticotropin releasing hormone receptor 1)
- CRIPT (CXXC repeat containing interactor of PDZ3 domain)
- CRISP1 (cysteine rich secretory protein 1)
- CRK (CRK proto-oncogene, adaptor protein)
- CTAGE11P (CTAGE family member 11, pseudogene)
- CUL5 (cullin 5)
- DDX52 (DExD-box helicase 52)
- DERA (deoxyribose-phosphate aldolase)
- DHRS12 (dehydrogenase/reductase 12)
- DMTN (dematin actin binding protein)
- DPT (dermatopontin)
- DPY19L2P2 (DPY19L2 pseudogene 2)
- EAF2 (ELL associated factor 2)
- EHD1 (EH domain containing 1)
- EHMT1 (euchromatic histone lysine methyltransferase 1)
- ESR1 (estrogen receptor 1)
- FAM120A (family with sequence similarity 120 member A)
- FASTKD2 (FASTK mitochondrial RNA regulator 2)
- FBP2 (fructose-bisphosphatase 2)
- FOXG1 (forkhead box G1)
- FOXO4 (forkhead box O4)
- G3BP2 (G3BP stress granule assembly factor 2)
- GAR1 (GAR1 ribonucleoprotein)
- GEMIN2 (gem nuclear organelle associated protein 2)
- GGA1 (golgi associated, gamma adaptin ear containing, ARF binding protein 1)
- GNAI2 (G protein subunit alpha i2)
- GNAI3 (G protein subunit alpha i3)
- GPATCH1 (G-patch domain containing 1)
- HADHB (hydroxyacyl-CoA dehydrogenase trifunctional multienzyme complex subunit beta)
- HPCAL4 (hippocalcin like 4)
- IGFBP1 (insulin like growth factor binding protein 1)
- IKBKB (inhibitor of nuclear factor kappa B kinase subunit beta)
- IL27RA (interleukin 27 receptor subunit alpha)
- LOXL1 (lysyl oxidase like 1)
- LST1 (leukocyte specific transcript 1)
- MYLK (myosin light chain kinase)
- NOTCH1 (notch receptor 1)
- NPAS1 (neuronal PAS domain protein 1)
- NRF1 (nuclear respiratory factor 1)
- PDLIM2 (PDZ and LIM domain 2)
- PGM1 (phosphoglucomutase 1)
- PPP1R17 (protein phosphatase 1 regulatory subunit 17)
- RPL39L (ribosomal protein L39 like)
- SORBS3 (sorbin and SH3 domain containing 3)
- TACC2 (transforming acidic coiled-coil containing protein 2)
- TOP2A (DNA topoisomerase II alpha)
- TRIM13 (tripartite motif containing 13)
- UBE2L6 (ubiquitin conjugating enzyme E2 L6)
- ZNF862 (zinc finger protein 862)
- ZNF91 (zinc finger protein 91)

Down-regulated or lower (50):
ACAA2 ADAM17 ADCY2 AKT1 APMAP ARSD ASMTL ATOSB ATP6V0A1 C2CD2 CDC14B CDKN2D CLCNKB CTDSP1 DOCK6 DVL1 ENPP1 ERAL1 FLJ42627 FNDC3B GJB3 GNG5 HLA-DRA IL6ST IMPG1
KARS1 KIFBP KRT5 LDB3 MOG NR3C1 NRIP2 NRIP3 NUMA1 OR10J1 P2RY13 PATJ PATZ1 PEX11A PLCE1 PLSCR2 POLD4 PSMD10 RNMT SHTN1 SLC29A1 SNX11 STIMATE TJAP1 TM9SF1
